Organism: Homo sapiens
Source: DSigDB
Evidence: expression signature from Connectivity Map microarrays

Down in HL60 cells (29):
STC2, EGR1, TNF, AK2, TWNK, CYP1B1, NXT1, RRS1, CHST12, RGS16, CCDC85B, CDC42EP3, CHAC1, PNO1, MYC, BATF3, DLEU1, CCDC86, SLC25A32, SLC1A5, TAF4B, NOP16, POLR1G, PUS1, PUS7,
ADRB2, DLX2, TERT, RRP12

Up in HL60 cells (76):
- CHORDC1 (cysteine and histidine rich domain containing 1)
- HSPA1B (heat shock protein family A (Hsp70) member 1B)
- ABHD3 (abhydrolase domain containing 3, phospholipase)
- PCBD1 (pterin-4 alpha-carbinolamine dehydratase 1)
- HSPA8 (heat shock protein family A (Hsp70) member 8)
- SPATS2L (spermatogenesis associated serine rich 2 like)
- MT1H (metallothionein 1H)
- HNRNPD (heterogeneous nuclear ribonucleoprotein D)
- SNORD14C (small nucleolar RNA, C/D box 14C)
- HSP90AA1 (heat shock protein 90 alpha family class A member 1)
- SERPINH1 (serpin family H member 1)
- PDE4B (phosphodiesterase 4B)
- NR4A3 (nuclear receptor subfamily 4 group A member 3)
- HSPB1 (heat shock protein family B (small) member 1)
- FXR1 (FMR1 autosomal homolog 1)
- GTF3C3 (general transcription factor IIIC subunit 3)
- ENGASE (endo-beta-N-acetylglucosaminidase)
- CACYBP (calcyclin binding protein)
- ST13 (ST13 Hsp70 interacting protein)
- HSP90AB1 (heat shock protein 90 alpha family class B member 1)
- SEC23IP (SEC23 interacting protein)
- BAG3 (BAG cochaperone 3)
- CASP1 (caspase 1)
- NR4A2 (nuclear receptor subfamily 4 group A member 2)
- MBOAT7 (membrane bound acylglycerophosphatidylinositol O-acyltransferase MBOAT7)
- HIBCH (3-hydroxyisobutyryl-CoA hydrolase)
- PHTF1 (putative homeodomain transcription factor 1)
- MS4A6A (membrane spanning 4-domains A6A)
- SNORD14D (small nucleolar RNA, C/D box 14D)
- CFLAR (CASP8 and FADD like apoptosis regulator)
- OGA (O-GlcNAcase)
- RBM23 (RNA binding motif protein 23)
- FCGR2A (Fc gamma receptor IIa)
- SPAG5 (sperm associated antigen 5)
- CRYZ (crystallin zeta)
- ANXA1 (annexin A1)
- DNAJA1 (DnaJ heat shock protein family (Hsp40) member A1)
- FCGR2C (Fc gamma receptor IIc (gene/pseudogene))
- DNAJB6 (DnaJ heat shock protein family (Hsp40) member B6)
- HSPA1A (heat shock protein family A (Hsp70) member 1A)
- HSPA4 (heat shock protein family A (Hsp70) member 4)
- CAP2 (cyclase associated actin cytoskeleton regulatory protein 2)
- SNAP23 (synaptosome associated protein 23)
- PRKACB (protein kinase cAMP-activated catalytic subunit beta)
- TFEC (transcription factor EC)
- PIR (pirin)
- DNAJB1 (DnaJ heat shock protein family (Hsp40) member B1)
- SLC5A3 (solute carrier family 5 member 3)
- CLK1 (CDC like kinase 1)
- ADCY7 (adenylate cyclase 7)
- P4HA2 (prolyl 4-hydroxylase subunit alpha 2)
- SLC15A2 (solute carrier family 15 member 2)
- HSPH1 (heat shock protein family H (Hsp110) member 1)
- DNAJB4 (DnaJ heat shock protein family (Hsp40) member B4)
- STIP1 (stress induced phosphoprotein 1)
- PPID (peptidylprolyl isomerase D)
- HSPE1 (heat shock protein family E (Hsp10) member 1)
- HSPA4L (heat shock protein family A (Hsp70) member 4 like)
- HSPA6 (heat shock protein family A (Hsp70) member 6)
- MBNL2 (muscleblind like splicing regulator 2)
- ZC3HAV1 (zinc finger CCCH-type containing, antiviral 1)
- TMEM135 (transmembrane protein 135)
- BST2 (bone marrow stromal cell antigen 2)
- IL10RA (interleukin 10 receptor subunit alpha)
- MT1F (metallothionein 1F)
- ANXA6 (annexin A6)
- PLOD1 (procollagen-lysine,2-oxoglutarate 5-dioxygenase 1)
- THBS1 (thrombospondin 1)
- CD84 (CD84 molecule)
- MUM1
- KYNU (kynureninase)
- CCNG2 (cyclin G2)
- AHSA1 (activator of HSP90 ATPase activity 1)
- FKBP4 (FKBP prolyl isomerase 4)
- ZSCAN26 (zinc finger and SCAN domain containing 26)
- FAM13A (family with sequence similarity 13 member A)

Down in MCF7 cells (18):
- ACKR3 (atypical chemokine receptor 3)
- AREG (amphiregulin)
- CYP1A1 (cytochrome P450 family 1 subfamily A member 1)
- CYP1B1 (cytochrome P450 family 1 subfamily B member 1)
- EGR3 (early growth response 3)
- ID1 (inhibitor of DNA binding 1)
- IER2 (immediate early response 2)
- MYC (MYC proto-oncogene, bHLH transcription factor)
- NFKBIA (NFKB inhibitor alpha)
- P2RY2 (purinergic receptor P2Y2)
- PMS1 (PMS1 homolog 1, mismatch repair system component)
- RARA (retinoic acid receptor alpha)
- RGS16 (regulator of G protein signaling 16)
- SPATA2L (spermatogenesis associated 2 like)
- SYTL2 (synaptotagmin like 2)
- TFRC (transferrin receptor)
- ZFP36L1 (ZFP36 like 1 zinc finger CCCH-type)
- ZFP36L2 (ZFP36 like 2 zinc finger CCCH-type)

Up in MCF7 cells (87):
- SEL1L (SEL1L adaptor subunit of SYVN1 ubiquitin ligase)
- RSRC2 (arginine and serine rich coiled-coil 2)
- SLC7A11 (solute carrier family 7 member 11)
- CACYBP (calcyclin binding protein)
- DNAJB4 (DnaJ heat shock protein family (Hsp40) member B4)
- SNORD45C (small nucleolar RNA, C/D box 45C)
- DIDO1 (death inducer-obliterator 1)
- BTG2 (BTG anti-proliferation factor 2)
- FXR1 (FMR1 autosomal homolog 1)
- DDIT3 (DNA damage inducible transcript 3)
- HSPA1A (heat shock protein family A (Hsp70) member 1A)
- BRF2 (BRF2 general transcription factor IIIB subunit)
- MIR3652 (microRNA 3652)
- DHRS2 (dehydrogenase/reductase 2)
- HSP90AA1 (heat shock protein 90 alpha family class A member 1)
- WIPI1 (WD repeat domain, phosphoinositide interacting 1)
- HERPUD1 (homocysteine inducible ER protein with ubiquitin like domain 1)
- ARG2 (arginase 2)
- CSRP2 (cysteine and glycine rich protein 2)
- SEC24D (SEC24 homolog D, COPII component)
- MANF (mesencephalic astrocyte derived neurotrophic factor)
- HSPA4L (heat shock protein family A (Hsp70) member 4 like)
- TSPYL4 (TSPY like 4)
- ZNF227 (zinc finger protein 227)
- HYOU1 (hypoxia up-regulated 1)
- FGFR2 (fibroblast growth factor receptor 2)
- ABHD3 (abhydrolase domain containing 3, phospholipase)
- HSPH1 (heat shock protein family H (Hsp110) member 1)
- FNDC3B (fibronectin type III domain containing 3B)
- HSPA6 (heat shock protein family A (Hsp70) member 6)
- ZNF165 (zinc finger protein 165)
- EIF2AK3 (eukaryotic translation initiation factor 2 alpha kinase 3)
- PPM1E (protein phosphatase, Mg2+/Mn2+ dependent 1E)
- HSPA1B (heat shock protein family A (Hsp70) member 1B)
- DIP2C (DIP2 acetate--CoA ligase C (putative))
- DNAJB6 (DnaJ heat shock protein family (Hsp40) member B6)
- OSBPL1A (oxysterol binding protein like 1A)
- HSPA13 (heat shock protein family A (Hsp70) member 13)
- NUCB2 (nucleobindin 2)
- RABGGTB (Rab geranylgeranyltransferase subunit beta)
- HIKESHI (heat shock protein nuclear import factor hikeshi)
- HMOX1 (heme oxygenase 1)
- SERP1 (stress associated endoplasmic reticulum protein 1)
- TES (testin LIM domain protein)
- SLC1A4 (solute carrier family 1 member 4)
- GABARAPL3 (GABA type A receptor associated protein like 3 (pseudogene))
- PRSS16 (serine protease 16)
- TSPYL2 (TSPY like 2)
- HMGCS1 (3-hydroxy-3-methylglutaryl-CoA synthase 1)
- ANKMY2 (ankyrin repeat and MYND domain containing 2)
- RCAN1 (regulator of calcineurin 1)
- ADCY7 (adenylate cyclase 7)
- HMGCR (3-hydroxy-3-methylglutaryl-CoA reductase)
- AHSA1 (activator of HSP90 ATPase activity 1)
- RFPL2 (ret finger protein like 2)
- P4HA2 (prolyl 4-hydroxylase subunit alpha 2)
- CCNG2 (cyclin G2)
- CREBZF (CREB/ATF bZIP transcription factor)
- SDF2L1 (stromal cell derived factor 2 like 1)
- ULBP2 (UL16 binding protein 2)
- ABHD4 (abhydrolase domain containing 4, N-acyl phospholipase B)
- SLC5A3 (solute carrier family 5 member 3)
- DNAJA1 (DnaJ heat shock protein family (Hsp40) member A1)
- GTF3C3 (general transcription factor IIIC subunit 3)
- HSD17B7 (hydroxysteroid 17-beta dehydrogenase 7)
- KRIT1 (KRIT1 ankyrin repeat containing)
- RGS2 (regulator of G protein signaling 2)
- CASP7 (caspase 7)
- CREB3L2 (cAMP responsive element binding protein 3 like 2)
- MLLT11 (MLLT11 transcription factor 7 cofactor)
- SNORD45B (small nucleolar RNA, C/D box 45B)
- DNAJB1 (DnaJ heat shock protein family (Hsp40) member B1)
- HSP90B1 (heat shock protein 90 beta family member 1)
- GABARAPL1 (GABA type A receptor associated protein like 1)
- ME1 (malic enzyme 1)
- PPID (peptidylprolyl isomerase D)
- HSPA5 (heat shock protein family A (Hsp70) member 5)
- SERPINH1 (serpin family H member 1)
- BAG2 (BAG cochaperone 2)
- KLK6 (kallikrein related peptidase 6)
- SNORD45A (small nucleolar RNA, C/D box 45A)
- UNKL (unk like zinc finger)
- NAP1L2 (nucleosome assembly protein 1 like 2)
- TMEM135 (transmembrane protein 135)
- DDIT4 (DNA damage inducible transcript 4)
- CHORDC1 (cysteine and histidine rich domain containing 1)
- SH3BGR (SH3 domain binding glutamate rich protein)

Down in PC3 cells (5):
CCNE2 CYP1B1 DTL E2F8 ID1

Up in PC3 cells (80):
ABI3BP, ADCY7, AHSA1, ARG2, BAG3, C8orf44-SGK3, CACYBP, CAP2, CCN2, CD55, CHORDC1, CLU, CPEB1, CSRP2, CTH, DNAJA1, DNAJB1, DNAJB4, DNAJB6, DNAJC3, DUSP1, EPS15L1, FBN2, FKBP4, GIT2,
GJA1, GRAMD1B, HERPUD1, HIBCH, HMOX1, HNRNPD, HSP90B1, HSPA1A, HSPA1B, HSPA4, HSPA4L, HSPA5, HSPA6, HSPA8, HSPB1, HSPB8, HSPE1, HSPH1, HYOU1, IGF2BP3, IL11, IL15, IL33R, IL7R, KRT6A,
MANF, MIR3652, MIR612, MMP16, NACA, NAP1L2, NEAT1, NUCB2, OXTR, P4HA2, PDIA4, PDZD2, PPFIBP1, PPID, RPL10, SDF2L1, SEL1L, SERPINH1, SGK3, SLC33A1, SLC5A3, SNAP23, SNORA70, SNORD14C, SNORD14D,
TGFB2, TMED7, TMED7-TICAM2, TMEM135, TMEM50B

Down in SKMEL5 cells (10):
IER2, RHOB, SPRY2, ID1, DYRK2, SNAI2, KLF10, DLX2, KLF9, SPRY4

Up in SKMEL5 cells (35):
- HSPH1 (heat shock protein family H (Hsp110) member 1)
- CHORDC1 (cysteine and histidine rich domain containing 1)
- BAG3 (BAG cochaperone 3)
- HSPA5 (heat shock protein family A (Hsp70) member 5)
- CCN1 (cellular communication network factor 1)
- TMEM135 (transmembrane protein 135)
- DNAJB4 (DnaJ heat shock protein family (Hsp40) member B4)
- HIKESHI (heat shock protein nuclear import factor hikeshi)
- PPID (peptidylprolyl isomerase D)
- HSPA4L (heat shock protein family A (Hsp70) member 4 like)
- GPHRB (golgi pH regulator B)
- ASNS (asparagine synthetase (glutamine-hydrolyzing))
- MICB (MHC class I polypeptide-related sequence B)
- CLK1 (CDC like kinase 1)
- BTN2A2 (butyrophilin subfamily 2 member A2)
- DNAJB6 (DnaJ heat shock protein family (Hsp40) member B6)
- MKNK2 (MAPK interacting serine/threonine kinase 2)
- HSPB1 (heat shock protein family B (small) member 1)
- CACYBP (calcyclin binding protein)
- CHRNA5 (cholinergic receptor nicotinic alpha 5 subunit)
- DNAJB1 (DnaJ heat shock protein family (Hsp40) member B1)
- MAB21L1 (mab-21 like 1)
- HSPA1A (heat shock protein family A (Hsp70) member 1A)
- STIP1 (stress induced phosphoprotein 1)
- ACBD3 (acyl-CoA binding domain containing 3)
- GPHRA (golgi pH regulator A)
- GTF3C3 (general transcription factor IIIC subunit 3)
- RGS2 (regulator of G protein signaling 2)
- DNAJA1 (DnaJ heat shock protein family (Hsp40) member A1)
- SLC5A3 (solute carrier family 5 member 3)
- HIBCH (3-hydroxyisobutyryl-CoA hydrolase)
- SEL1L (SEL1L adaptor subunit of SYVN1 ubiquitin ligase)
- HSPA1B (heat shock protein family A (Hsp70) member 1B)
- HERPUD1 (homocysteine inducible ER protein with ubiquitin like domain 1)
- AHSA1 (activator of HSP90 ATPase activity 1)

Down in ssMCF7 cells (24):
ACKR3, ALDH1A3, ARHGAP29, BAMBI, BHLHE40, CYP1B1, GGCX, GSE1, HES1, ID1, IPO5, JUNB, KCTD3, KLF10, KLF4, MYC, NRIP1, PFKFB3, PRKCD, RASGRP1, THBS1, TSC22D2, ZFP36L1, ZMIZ1

Up in ssMCF7 cells (30):
- HSPA6 (heat shock protein family A (Hsp70) member 6)
- HSP90AA1 (heat shock protein 90 alpha family class A member 1)
- HSPA5 (heat shock protein family A (Hsp70) member 5)
- CHORDC1 (cysteine and histidine rich domain containing 1)
- RCAN1 (regulator of calcineurin 1)
- STIP1 (stress induced phosphoprotein 1)
- HERPUD1 (homocysteine inducible ER protein with ubiquitin like domain 1)
- HSPA8 (heat shock protein family A (Hsp70) member 8)
- CACYBP (calcyclin binding protein)
- HSPA1A (heat shock protein family A (Hsp70) member 1A)
- SDF2L1 (stromal cell derived factor 2 like 1)
- DNAJB1 (DnaJ heat shock protein family (Hsp40) member B1)
- HSPD1 (heat shock protein family D (Hsp60) member 1)
- SNORD14D (small nucleolar RNA, C/D box 14D)
- SERPINH1 (serpin family H member 1)
- DNAJB6 (DnaJ heat shock protein family (Hsp40) member B6)
- HSPE1 (heat shock protein family E (Hsp10) member 1)
- HSP90AB1 (heat shock protein 90 alpha family class B member 1)
- MRPL18 (mitochondrial ribosomal protein L18)
- TMEM135 (transmembrane protein 135)
- PPID (peptidylprolyl isomerase D)
- CKS2 (CDC28 protein kinase regulatory subunit 2)
- HSPA4L (heat shock protein family A (Hsp70) member 4 like)
- SNORD14C (small nucleolar RNA, C/D box 14C)
- HSPH1 (heat shock protein family H (Hsp110) member 1)
- CALR (calreticulin)
- AHSA1 (activator of HSP90 ATPase activity 1)
- HSPA1B (heat shock protein family A (Hsp70) member 1B)
- FKBP4 (FKBP prolyl isomerase 4)
- DNAJA1 (DnaJ heat shock protein family (Hsp40) member A1)

Compound: tanespimycin
